# Abiraterone acetate_CHP-212

Organism: Homo sapiens
Source: Harmonizome dataset Tahoe Therapeutics Tahoe 100M Perturbation Atlas
Set type: drug perturbation
Association: gene-drug perturbation associations by differential expression of gene following drug perturbation
Measurement: gene expression by RNA-seq

Abiraterone acetate perturbation in CHP-212 cell line (Tahoe Therapeutics)

Increased expression (100):
- DDX1 (DEAD-box helicase 1)
- LPIN1 (lipin 1)
- ZNF292 (zinc finger protein 292)
- RNF213 (ring finger protein 213)
- DDX5 (DEAD-box helicase 5)
- VIM (vimentin)
- ANXA2 (annexin A2)
- CEMIP (cell migration inducing hyaluronidase 1)
- PDE4D (phosphodiesterase 4D)
- HSP90AB1 (heat shock protein 90 alpha family class B member 1)
- PTK2 (protein tyrosine kinase 2)
- HSP90AA1 (heat shock protein 90 alpha family class A member 1)
- EIF2AK2 (eukaryotic translation initiation factor 2 alpha kinase 2)
- RPL35A (ribosomal protein L35a)
- PARP14 (poly(ADP-ribose) polymerase family member 14)
- NME2 (NME/NM23 nucleoside diphosphate kinase 2)
- HNRNPA2B1 (heterogeneous nuclear ribonucleoprotein A2/B1)
- CHD4 (chromodomain helicase DNA binding protein 4)
- CHD1 (chromodomain helicase DNA binding protein 1)
- DIAPH3 (diaphanous related formin 3)
- OGA (O-GlcNAcase)
- MTMR3 (myotubularin related protein 3)
- FBXL17 (F-box and leucine rich repeat protein 17)
- MIS18BP1 (MIS18 binding protein 1)
- NCOR2 (nuclear receptor corepressor 2)
- JMJD1C (jumonji domain containing 1C)
- BAZ1B (bromodomain adjacent to zinc finger domain 1B)
- EIF1 (eukaryotic translation initiation factor 1)
- ZEB1 (zinc finger E-box binding homeobox 1)
- PHACTR2 (phosphatase and actin regulator 2)
- FN1 (fibronectin 1)
- XPO1 (exportin 1)
- SOS1 (SOS Ras/Rac guanine nucleotide exchange factor 1)
- MICU3 (mitochondrial calcium uptake 3)
- VGF (VGF nerve growth factor inducible)
- DDX6 (DEAD-box helicase 6)
- CCNG2 (cyclin G2)
- RPL4 (ribosomal protein L4)
- EZR (ezrin)
- EIF4A2 (eukaryotic translation initiation factor 4A2)
- SMAD3 (SMAD family member 3)
- PDE8A (phosphodiesterase 8A)
- COL3A1 (collagen type III alpha 1 chain)
- SLFN5 (schlafen family member 5)
- GOLIM4 (golgi integral membrane protein 4)
- PTPN12 (protein tyrosine phosphatase non-receptor type 12)
- CENPF (centromere protein F)
- STAT1 (signal transducer and activator of transcription 1)
- HSPD1 (heat shock protein family D (Hsp60) member 1)
- MYH10 (myosin heavy chain 10)
- FCHSD2 (FCH and double SH3 domains 2)
- DSTN (destrin, actin depolymerizing factor)
- WDPCP (WD repeat containing planar cell polarity effector)
- ZC3HAV1 (zinc finger CCCH-type containing, antiviral 1)
- IGF2BP3 (insulin like growth factor 2 mRNA binding protein 3)
- TNRC6A (trinucleotide repeat containing adaptor 6A)
- NPM1 (nucleophosmin 1)
- LUC7L2 (LUC7 like 2, pre-mRNA splicing factor)
- NAMPT (nicotinamide phosphoribosyltransferase)
- DDX60L (DExD/H-box 60 like)
- DNAJC5 (DnaJ heat shock protein family (Hsp40) member C5)
- SFTPA2 (surfactant protein A2)
- UBC (ubiquitin C)
- SRRM2 (serine/arginine repetitive matrix 2)
- PITPNC1 (phosphatidylinositol transfer protein cytoplasmic 1)
- PLEKHA4 (pleckstrin homology domain containing A4)
- ZMIZ1 (zinc finger MIZ-type containing 1)
- AHNAK (AHNAK nucleoprotein)
- LAMC1 (laminin subunit gamma 1)
- MAGI2 (membrane associated guanylate kinase, WW and PDZ domain containing 2)
- AFDN (afadin, adherens junction formation factor)
- PLEC (plectin)
- ANK3 (ankyrin 3)
- HIBADH (3-hydroxyisobutyrate dehydrogenase)
- PRKN (parkin RBR E3 ubiquitin protein ligase)
- TM9SF3 (transmembrane 9 superfamily member 3)
- EPB41L2 (erythrocyte membrane protein band 4.1 like 2)
- RPS19 (ribosomal protein S19)
- PPHLN1 (periphilin 1)
- WRN (WRN RecQ like helicase)
- NBAS (NBAS subunit of NRZ tethering complex)
- ERBIN (erbb2 interacting protein)
- MX1 (MX dynamin like GTPase 1)
- CEP112 (centrosomal protein 112)
- TBCD (tubulin folding cofactor D)
- CD164 (CD164 molecule)
- DICER1 (dicer 1, ribonuclease III)
- CRYBG3 (crystallin beta-gamma domain containing 3)
- THRAP3 (thyroid hormone receptor associated protein 3)
- B2M (beta-2-microglobulin)
- ELF2 (E74 like ETS transcription factor 2)
- VPS13C (vacuolar protein sorting 13 homolog C)
- WBP11 (WW domain binding protein 11)
- GNG2 (G protein subunit gamma 2)
- ADAMTS6 (ADAM metallopeptidase with thrombospondin type 1 motif 6)
- PREPL (prolyl endopeptidase like)
- VGLL4 (vestigial like family member 4)
- DENND4C (DENN domain containing 4C)
- EIF3B (eukaryotic translation initiation factor 3 subunit B)
- TMEM181 (transmembrane protein 181)

Decreased expression (100):
- IGF2 (insulin like growth factor 2)
- VCL (vinculin)
- EXT1 (exostosin glycosyltransferase 1)
- NRG1 (neuregulin 1)
- GAPDH (glyceraldehyde-3-phosphate dehydrogenase)
- AKAP12 (A-kinase anchoring protein 12)
- PLAT (plasminogen activator, tissue type)
- FMN1 (formin 1)
- VMP1 (vacuole membrane protein 1)
- MAP1B (microtubule associated protein 1B)
- NFAT5 (nuclear factor of activated T cells 5)
- TLE4 (TLE family member 4, transcriptional corepressor)
- FAM13A (family with sequence similarity 13 member A)
- FNDC3B (fibronectin type III domain containing 3B)
- FNDC3A (fibronectin type III domain containing 3A)
- SYT1 (synaptotagmin 1)
- KLHL13 (kelch like family member 13)
- ZSWIM6 (zinc finger SWIM-type containing 6)
- HELZ (helicase with zinc finger)
- LSAMP (limbic system associated membrane protein)
- PTPRD (protein tyrosine phosphatase receptor type D)
- NREP (neuronal regeneration related protein)
- LRFN5 (leucine rich repeat and fibronectin type III domain containing 5)
- GULP1 (GULP PTB domain containing engulfment adaptor 1)
- COL4A5 (collagen type IV alpha 5 chain)
- GLCCI1 (glucocorticoid induced 1)
- PACS1 (phosphofurin acidic cluster sorting protein 1)
- B3GALT1 (beta-1,3-galactosyltransferase 1)
- RPTOR (regulatory associated protein of MTOR complex 1)
- GREM2 (gremlin 2, DAN family BMP antagonist)
- MBNL2 (muscleblind like splicing regulator 2)
- ZBTB20 (zinc finger and BTB domain containing 20)
- MEIS2 (Meis homeobox 2)
- BCAS3 (BCAS3 microtubule associated cell migration factor)
- ASCC3 (activating signal cointegrator 1 complex subunit 3)
- AHR (aryl hydrocarbon receptor)
- ADAMTS1 (ADAM metallopeptidase with thrombospondin type 1 motif 1)
- SIK2 (salt inducible kinase 2)
- LGR5 (leucine rich repeat containing G protein-coupled receptor 5)
- CACNA2D1 (calcium voltage-gated channel auxiliary subunit alpha2delta 1)
- TMTC2 (transmembrane O-mannosyltransferase targeting cadherins 2)
- PTPRM (protein tyrosine phosphatase receptor type M)
- MAPK10 (mitogen-activated protein kinase 10)
- CALD1 (caldesmon 1)
- PLEKHA5 (pleckstrin homology domain containing A5)
- KDM3A (lysine demethylase 3A)
- WDR45B (WD repeat domain 45B)
- NBEA (neurobeachin)
- RAP1B (RAP1B, member of RAS oncogene family)
- EGR1 (early growth response 1)
- PHLDA1 (pleckstrin homology like domain family A member 1)
- TCF7L2 (transcription factor 7 like 2)
- DPH6 (diphthamine biosynthesis 6)
- LPP (LIM domain containing preferred translocation partner in lipoma)
- MSI2 (musashi RNA binding protein 2)
- ATRNL1 (attractin like 1)
- BPTF (bromodomain PHD finger transcription factor)
- TENT5A (terminal nucleotidyltransferase 5A)
- CRH (corticotropin releasing hormone)
- LINGO2 (leucine rich repeat and Ig domain containing 2)
- FERMT2 (FERM domain containing kindlin 2)
- TPST1 (tyrosylprotein sulfotransferase 1)
- BICD1 (BICD cargo adaptor 1)
- NALF1 (NALCN channel auxiliary factor 1)
- NDRG1 (N-myc downstream regulated 1)
- ARIH1 (ariadne RBR E3 ubiquitin protein ligase 1)
- NPAS2 (neuronal PAS domain protein 2)
- UBR5 (ubiquitin protein ligase E3 component n-recognin 5)
- MEF2A (myocyte enhancer factor 2A)
- SLIT2 (slit guidance ligand 2)
- SMG1 (SMG1 nonsense mediated mRNA decay associated PI3K related kinase)
- FNBP4 (formin binding protein 4)
- MORF4L2 (mortality factor 4 like 2)
- CUX1 (cut like homeobox 1)
- SLC38A2 (solute carrier family 38 member 2)
- RASSF8 (Ras association domain family member 8)
- PDE3A (phosphodiesterase 3A)
- HSP90B1 (heat shock protein 90 beta family member 1)
- STAT3 (signal transducer and activator of transcription 3)
- HMBOX1 (homeobox containing 1)
- TIMP2 (TIMP metallopeptidase inhibitor 2)
- TAOK1 (TAO kinase 1)
- IER3 (immediate early response 3)
- RBM26 (RNA binding motif protein 26)
- ZCCHC7 (zinc finger CCHC-type containing 7)
- TPM4 (tropomyosin 4)
- ARHGAP32 (Rho GTPase activating protein 32)
- HNRNPC (heterogeneous nuclear ribonucleoprotein C)
- SCN9A (sodium voltage-gated channel alpha subunit 9)
- SEC31A (SEC31 homolog A, COPII component)
- KCNIP4 (potassium voltage-gated channel interacting protein 4)
- ITPRID2 (ITPR interacting domain containing 2)
- SSH2 (slingshot protein phosphatase 2)
- PRKCA (protein kinase C alpha)
- NUFIP2 (nuclear FMR1 interacting protein 2)
- CNOT1 (CCR4-NOT transcription complex subunit 1)
- MBNL1 (muscleblind like splicing regulator 1)
- TRPS1 (transcriptional repressor GATA binding 1)
- STXBP5 (syntaxin binding protein 5)
- ROBO2 (roundabout guidance receptor 2)
